Organism: Mus musculus
Source: Enrichr library RNAseq Automatic GEO Signatures Mouse
Set type: genes differentially expressed between conditions of a GEO RNA-seq study

Up-regulated or higher (247):
2310061I04Rik, 2700099C18Rik, 2900026A02Rik, 9430038I01Rik, Abcb8, AC149090.1, Adar, Adcy6, Adh1, Adtrp, Akap7, Aldh3a2, Ankle1, Ankrd40cl, Anln, Aoc1, Ap1g2, Apobec3, Apol10a, Arhgap11a, Arhgef39, Arl6ip1, Aspm, Tat, Auts2,
Bco2, Bfar, Brd8, Btnl4, Bub1, Bub1b, Cables1, Capn9, Casd1, Ccdc116, Ccdc34, Ccdc9, Ccna2, Ccnb1, Ccnb2, Ccnf, Cd200l1, Cdc14b, Cdc20, Cdc25b, Cdc25c, Cdca2, Cdca3, Cdca8, Cdh26,
Cdk5rap2, Cdkn3, Cenpa, Cenpe, Cenpf, Cep63, Cep85, Cep89, Chd9, Chdh, Chrna10, Cip2a, Ckap2, Ckap2l, Cks2, Cnbd2, Cntrl, Cobl, Cphx1, Cyp2c69, Cyp2d12, Cyp3a13, Cyth2, D2hgdh, D630039A03Rik,
Dcp1b, Ddx60, Dlgap5, Dnah8, Dnai3, Dtx3l, Dynlt1b, Eif4ebp3, Erdr1x, Espl1, Fam13a, Flad1, Foxm1, Fryl, Gas2l3, Gbp2b, Gjb5, GM13225, Gm15727, Gm17131, Gm17132, Gm3052, Gm42785, Gm5900, Gm6563,
Gna14, Gosr1, Gsdmc3, Gvin-ps5, H2ac11, H2bc4, H2bc8, Hao2, Hcfc1, Hepacam, Hexd, Hjurp, Hmcn1, Hmga1b, Hmgb2, Hmgn2, Hmmr, Hnf1a, Ino80d, Iqgap3, Irak2, Kif11, Kif14, Kif15, Kif20a,
Kif20b, Kif22, Kif23, Kif2c, Kif4, Kifc1, Kmt2a, Kmt2d, Kmt5b, Knl1, Knstrn, L1cam, Larp7, Letmd1, Lgals12, Lrrc40, Me3, Med30, Mep1b, Mertk, Methig1, Mier3, Miga1, Mki67, Mlxipl,
Mnmip1, Mon1b, Mpdu1, Mpzl2, Muc3a, Naip6, Ncapd2, Ndc1, Neil3, Nek2, Neurl1b, Nlrp6, Npy1r, Hrg, Nuf2, Numa1, Nusap1, Parp14, Pck1, Pif1, Pigo, Pih1d1, Pik3c3, Pisd-ps1, Plch2,
Plin2, Plk1, Pm20d1, Pmf1, Ppargc1b, Prc1, Prr11, Ptprr, Racgap1, Rap1gap, Rapgefl1, Rpl34-ps1, Rwdd2b, Saa1, Safb2, Sectm1a, Selenbp1, Sema4g, Sgo2a, Shcbp1, Shisa2, Slc20a1, Slc36a1, Slc37a1, Slc37a2,
Slc40a1, Slc9a8, Smc4, Smg9, Sned1, Snrnp200, Xdh, Sord, Sorl1, Spaca4, Spc24, Spc25, Spdl1, Spopl, Srcap, Srrm2, St3gal4, St8sia5, Stmn1, Tacc3, Tapbpl, Tarbp2, Tinag, Tmem181b-ps, Tmem254, Tmt1a2,
Tmt1a3, Tmtc4, Top2a, Tpx2, Trim12c, Trmt10a, Trmt1l, Troap, Ttk, Ttc9c, Ube2c, Ubiad1, Utp20, Vrk3, Wwp2, Ybx2, Yeats4, Zan, Zfp268, Zfp950, Zfp993

Down-regulated or lower (250):
Apold1 Zfp982 Igkv4-68 Amy1 Lcp2 Limk1 Tnfrsf12a Mpp2 Cp Cfh Sec14l2 Zfp984 Ces1d Arf2 Ptpn1 Dhrs9 Ighv1-9 Ldlrad4 Ankrd50 Dusp4 Rnf24 Tubb2a Adipoq Rab8b Usp25
Eng Fras1 Cisd2 Arap3 Sh3bp5 Xylt2 Rcor2 Vldlr Ptprb Cav2 Tnfaip2 Nfatc2 Hmox1 Angptl4 Septin11 Plat Cdh5 Nt5c2 Ikbip Mob3a Mybpc2 Pla2g12a Cphx1 Fscn1 Mfn2
Nfic Nos3 Errfi1 Fosl1 Lrfn1 Igkv6-15 Rnf144a Fabp4 Krt2 Emd Gm14308 Cd44 Fosb Prex1 Lpin2 Arl6ip5 Vcam1 Tnfrsf1b Gjb2 Pitpnm1 Etnk2 Hoxb7 Gadd45g Sulf2 Cxxc5
Rpl34 Pmepa1 Cd36 Abcd2 Spns2 Miip Mcub C5ar1 Ppa2 Atp8b2 H2-DMa Cidec Zdhhc8 Ereg Utp4 Fv1 Pde4b Igkv2-112 Clip1 Emc8 Rnase4 Cacna1g Parvb Mmp19 Icosl
Ighv3-1 Rxfp1 Myo1c Glis2 Tmem100 Ide Arhgef38 Rasgrp3 Ttyh2 Nr4a1 Hs2st1 Ephb6 Ccr1 Emp1 Ccl2 Il10ra Palm Naa50 Cd4 Ccl9 Marchf9 Bcl9l Ighv1-59 Cfd Kremen1
Gpd1 Calhm4 Mex3d Sik1 Zfpm1 Rell1 Ppp1r13l Phf20 Capg Marcksl1 Pcyt1a Arhgdib Lpcat4 Adamtsl5 Ttyh1 Csnk1e Plxnd1 Zdhhc18 Tmem41b Krtap6-6 Btg3 Fam43a Trip10 Ccl8 Eeig2
Plod1 N4bp3 Tnfrsf8 Ctnnal1 Sh3bp1 Znf41-ps Thrsp Pdpn Ankrd13b Piezo1 Tns2 Cry1 5031439G07Rik Dusp29 Myadm Mthfr Fbxo44 Aldh1a3 Afap1l1 Lrrc8c Krtap6-3 Acvrl1 Spon2 Bcl2a1b Suox
Clasp2 Pdp1 Ccl7 Pcsk6 Vopp1 Prkar2b Nfil3 Ighv2-3 Actn3 Chst7 Spred1 Foxs1 Zfp991 Ttbk2 C3 Hoxb5 Mfsd12 Cd300lg Ighv5-9 Ehd1 Rab6b Prmt2ip Rnf157 Fgfbp3 Ninj1
Gadl1 9930012K11Rik Sntb1 Slfn5 Ighv1-18 AA986860 Fmnl3 Dhrs1 Krt72 Rab31 Ldlrap1 Emilin2 Amd1 Ckap4 Icam1 Tead4 Etv5 Klhdc3 Slc31a2 Cysltr2 Tiparp Zfp979 Rfx2 Soat1 Sgtb
Anxa1 Thbs1 Manba Tuba4a Igkv4-59 Ifit3 Rhbdf1 Acsl4 Nyap1 Sh2b2 Ccnd3 Srgn Ccl17 Ighv1-75 Pi16 Tmem43 Med22 Acbd4 Tpbg B4galnt4 Ighg1 Slc3a2 Bdkrb1 Prnd Plcd3

Gene list: Transcriptome Analysis Tnfr2-Knockout Colon GSE65408 1
Study: GSE65408
